Organism: Homo sapiens
Source: Harmonizome dataset Carcinogenome Chemical Perturbation Carcinogenicity Signatures
Set type: small molecule perturbation
Association: gene-small molecule perturbation associations by differential expression of gene following small molecule perturbation
Measurement: gene expression by L1000 assay

Increased expression (14):
- SSBP2 (single stranded DNA binding protein 2)
- ADAT1 (adenosine deaminase tRNA specific 1)
- AGR2 (anterior gradient 2, protein disulphide isomerase family member)
- WDR7 (WD repeat domain 7)
- KDM5D (lysine demethylase 5D)
- ZNF589 (zinc finger protein 589)
- VMP1 (vacuole membrane protein 1)
- PLS1 (plastin 1)
- TRAPPC6A (trafficking protein particle complex subunit 6A)
- EIF1AY (eukaryotic translation initiation factor 1A Y-linked)
- DDX3Y (DEAD-box helicase 3 Y-linked)
- SATB1 (SATB homeobox 1)
- PLSCR3 (phospholipid scramblase 3)
- FAM114A2 (family with sequence similarity 114 member A2)

Decreased expression (17):
CCNB2, PUF60, TUBA4A, MAPK13, SNX7, ERC2, EIF5, SMC1A, RPS6KA1, TLCD3A, ACAA1, PSMB8, SCRIB, ELANE, MT2A, SUPV3L1, ZNF7

Gene set: CRCGN017_MCF10A.WT.HP_24H:B23
4-aminodiphenyl 32.82 um perturbation at 24 h in MCF10A.WT.HP (Carcinogenome)
